Organism: Homo sapiens
Source: Harmonizome dataset NIBR DRUG-seq U2OS MoA Box Gene Expression Profiles
Set type: drug perturbation
Association: gene-drug perturbation associations by differential expression of gene following drug perturbation
Measurement: gene expression by RNA-seq

Increased expression (7):
- PPDPF (pancreatic progenitor cell differentiation and proliferation factor)
- RPL31 (ribosomal protein L31)
- GNA12 (G protein subunit alpha 12)
- TRMT112 (tRNA methyltransferase activator subunit 11-2)
- ZNF184 (zinc finger protein 184)
- RPL18 (ribosomal protein L18)
- PGP (phosphoglycolate phosphatase)

Decreased expression (15):
ORC6 RBMS2 CUTA ZDHHC4 KAT2A EGFLAM SH2D5 TBC1D2B HRNR CMC2 NOTCH2NLC SRSF9 TEAD2 IPO7 ANAPC7

Set: AA-70-VU13_0.01uM
Dose=0.01uM (Novartis)
